Set: CRCGN012_HEPG2_24H:L15
Species: Homo sapiens
Database: Harmonizome dataset Carcinogenome Chemical Perturbation Carcinogenicity Signatures
Description: safrole 10.05 um perturbation at 24 h in HEPG2 (Carcinogenome)
Set type: small molecule perturbation
Association: gene-small molecule perturbation associations by differential expression of gene following small molecule perturbation
Measurement: gene expression by L1000 assay

Increased expression (27):
NUDT9, P4HTM, GSTZ1, INPP4B, CHMP6, ADGRE5, BACE2, CHN1, MLLT11, PPARG, NOSIP, LPAR2, EAPP, TIAM1, AMDHD2, CYCS, EVL, EPN2, SNAP25, STK10, NR1H2, TBP, ATP11B, KCNK1, PTK2,
REXO5, PXMP2

Decreased expression (25):
- CCNB1 (cyclin B1)
- CASP7 (caspase 7)
- ZMIZ1 (zinc finger MIZ-type containing 1)
- UGDH (UDP-glucose 6-dehydrogenase)
- HERPUD1 (homocysteine inducible ER protein with ubiquitin like domain 1)
- SLC7A5 (solute carrier family 7 member 5)
- LDHD (lactate dehydrogenase D)
- VDAC1 (voltage dependent anion channel 1)
- OXA1L (OXA1L mitochondrial inner membrane insertase)
- DSG2 (desmoglein 2)
- FGFR4 (fibroblast growth factor receptor 4)
- ACOT9 (acyl-CoA thioesterase 9)
- EGF (epidermal growth factor)
- GDF15 (growth differentiation factor 15)
- FBXL12 (F-box and leucine rich repeat protein 12)
- SESN1 (sestrin 1)
- CD320 (CD320 molecule)
- VAT1 (vesicle amine transport 1)
- FIS1 (fission, mitochondrial 1)
- HSD17B11 (hydroxysteroid 17-beta dehydrogenase 11)
- ADI1 (acireductone dioxygenase 1)
- GOLT1B (golgi transport 1B)
- C2CD5 (C2 calcium dependent domain containing 5)
- MAP4K4 (mitogen-activated protein kinase kinase kinase kinase 4)
- RECQL (RecQ like helicase)
